Organism: Homo sapiens
Source: Enrichr library LINCS L1000 Chem Pert
Set type: genes differentially expressed after treatment with a drug or compound
Resource: https://clue.io/

Up-regulated or higher (48):
- AASS (aminoadipate-semialdehyde synthase)
- ACO2 (aconitase 2)
- ADH5 (alcohol dehydrogenase 5 (class III), chi polypeptide)
- APEH (acylaminoacyl-peptide hydrolase)
- ARID3B (AT-rich interaction domain 3B)
- ARMC1 (armadillo repeat containing 1)
- ATG12 (autophagy related 12)
- BTBD3 (BTB domain containing 3)
- BTBD7 (BTB domain containing 7)
- CCDC144A (coiled-coil domain containing 144A)
- CCDC25 (coiled-coil domain containing 25)
- CCDC81 (coiled-coil domain containing 81)
- CCND2 (cyclin D2)
- CD163 (CD163 molecule)
- CD4 (CD4 molecule)
- CD68 (CD68 molecule)
- DOHH (deoxyhypusine hydroxylase)
- FLJ42627 (uncharacterized LOC645644)
- GAS8-AS1 (GAS8 antisense RNA 1)
- GBE1 (1,4-alpha-glucan branching enzyme 1)
- GM2A (ganglioside GM2 activator)
- GMFB (glia maturation factor beta)
- GRN (granulin precursor)
- GUCY1B2 (guanylate cyclase 1 soluble subunit beta 2 (pseudogene))
- HBB (hemoglobin subunit beta)
- HTR3A (5-hydroxytryptamine receptor 3A)
- ICMT (isoprenylcysteine carboxyl methyltransferase)
- IKBKB (inhibitor of nuclear factor kappa B kinase subunit beta)
- ISG20 (interferon stimulated exonuclease gene 20)
- ITGA2 (integrin subunit alpha 2)
- KDM6A (lysine demethylase 6A)
- LSM5 (LSM5 homolog, U6 small nuclear RNA and mRNA degradation associated)
- MDN1 (midasin AAA ATPase 1)
- MEAK7 (MTOR associated protein MEAK7)
- NCKAP1 (NCK associated protein 1)
- NKAPD1 (NKAP domain containing 1)
- PLS1 (plastin 1)
- PLSCR2 (phospholipid scramblase 2)
- POM121L9P (POM121 transmembrane nucleoporin like 9, pseudogene)
- PROM1 (prominin 1)
- RETREG2 (reticulophagy regulator family member 2)
- RTF2 (replication termination factor 2)
- SPINK2 (serine peptidase inhibitor Kazal type 2)
- TCF3 (transcription factor 3)
- TLK1 (tousled like kinase 1)
- WASHC3 (WASH complex subunit 3)
- ZXDB (zinc finger X-linked duplicated B)
- ZXDC (ZXD family zinc finger C)

Down-regulated or lower (30):
- ADSL (adenylosuccinate lyase)
- ALPG (alkaline phosphatase, germ cell)
- ANK1 (ankyrin 1)
- APBA1 (amyloid beta precursor protein binding family A member 1)
- ARL4C (ARF like GTPase 4C)
- ATF1 (activating transcription factor 1)
- ATP2A3 (ATPase sarcoplasmic/endoplasmic reticulum Ca2+ transporting 3)
- BAHCC1 (BAH domain and coiled-coil containing 1)
- BAIAP2 (BAR/IMD domain containing adaptor protein 2)
- C1orf35 (chromosome 1 open reading frame 35)
- CORO1A (coronin 1A)
- DAXX (death domain associated protein)
- EGFR (epidermal growth factor receptor)
- ERAP1 (endoplasmic reticulum aminopeptidase 1)
- FFAR2 (free fatty acid receptor 2)
- FXYD7 (FXYD domain containing ion transport regulator 7)
- HNRNPH3 (heterogeneous nuclear ribonucleoprotein H3)
- HOXD11 (homeobox D11)
- HS6ST1 (heparan sulfate 6-O-sulfotransferase 1)
- HTR5A (5-hydroxytryptamine receptor 5A)
- IL17RC (interleukin 17 receptor C)
- ITM2B (integral membrane protein 2B)
- KIF14 (kinesin family member 14)
- KIF18B (kinesin family member 18B)
- LINC00652 (long independently transcribed non-coding RNA 652)
- LINC01565 (long independently transcribed non-coding RNA 1565)
- OXA1L (OXA1L mitochondrial inner membrane insertase)
- RECK (reversion inducing cysteine rich protein with kazal motifs)
- TACC2 (transforming acidic coiled-coil containing protein 2)
- TMEM109 (transmembrane protein 109)

Set: CPC006 PC3 6H-l-690,488-10.0
